Set: Tirabrutinib_HS-578T
Species: Homo sapiens
Database: Harmonizome dataset Tahoe Therapeutics Tahoe 100M Perturbation Atlas
Description: Tirabrutinib perturbation in HS-578T cell line (Tahoe Therapeutics)
Set type: drug perturbation
Association: gene-drug perturbation associations by differential expression of gene following drug perturbation
Measurement: gene expression by RNA-seq

Increased expression (100):
FN1, FNDC3B, PSD3, VEGFA, GBE1, PRELID2, MYH9, VMP1, PDLIM5, SERPINE1, MSN, ITGA2, PPFIBP1, WWTR1, NRIP1, VCL, STAT1, HIVEP2, CLIC4, SPOCK1, TAPBP, NAV1, EEF1A1, LAMC1, KLF7,
SMAD3, SLC4A7, DPYSL3, NOTCH2, RBMS3, VPS13B, UAP1, RPL3, IMMP2L, EDIL3, COL6A3, EGFR, ZSWIM6, FBXL7, TFPI, SPTBN1, UBR5, FER, MBNL1, KCNMA1, ECE1, MAGI2, HDAC9, PGM3, JAK2,
ATXN1, BRD2, ZNF644, KIRREL3, MICAL2, ADAM19, PICALM, NDEL1, ASPH, FLNA, IL6ST, TNS1, JAG1, CRYBG3, RIGI, GRB10, GSK3B, ASCC3, RARB, FAT1, GPR141, FNIP1, NKAIN3, THBS1, ADAM12,
GLIS3, MAP4K4, EPHB1, ITPR3, C1D, SLC8A1, BNIP3L, SLC22A23, MTSS1, SPTAN1, COL4A1, BRIP1, MBD5, TMF1, PSME4, EIF4G1, POTEF, DDX60L, ANO6, ANXA5, CEMIP, PDE3A, PDE10A, ITGA5, ELOVL5

Decreased expression (100):
VIM COL1A1 HSPA5 IGFBP3 HSP90B1 GAPDH IER3 TMSB10 MT2A COL1A2 NDRG1 TGFBI TIMP3 PTMA FTL RPS8 RPL35A RPS6 CXCL8 TPM4 CADM1 PABPC1 CAVIN1 HLA-B TPT1
MARCKS ACTG1 TMEM158 EIF1 CANX CALR LGALS1 LMAN1 TMSB4X P4HA2 MTDH S100A6 S100A9 B2M STC1 ENO1 GNAS NAMPT RRBP1 S100A10 UBC RPL8 RPL23 KPNB1 SERPINE2
CDH13 ERO1A F3 SLC39A14 CALU RPL11 VDAC1 PGK1 COL6A2 RPLP1 LIMS1 RPL19 RPL26 YWHAZ RPS24 RPL12 RPL34 RPL28 WSB1 RPS19 TM4SF1 RPS20 MT1X RPLP2 RPL37A
ANXA2 RPS27A CALM1 ADAMTS6 NAP1L1 RACK1 LOXL2 SEPTIN7 LOX UQCRB ARL4C RPLP0 RPL30 RLF INHBA ADM RPL37 RPS3 MAP4 GNB1 SPARC LMNA PTP4A2 SQSTM1 RPS13
